Gene list: Auranofin_SW 900
Species: Homo sapiens
Database: Harmonizome dataset Tahoe Therapeutics Tahoe 100M Perturbation Atlas
Description: Auranofin perturbation in SW 900 cell line (Tahoe Therapeutics)
Set type: drug perturbation
Association: gene-drug perturbation associations by differential expression of gene following drug perturbation
Measurement: gene expression by RNA-seq

Increased expression (100):
NPM1, HNRNPH1, ETNK1, CYP1B1, EXT1, SFTPA2, HNRNPU, HIF1A, B2M, EIF1, BHLHE40, PRRC2C, IWS1, ATP2B4, SMOX, RBM25, SMAD3, NAP1L1, RPL31, RAB2A, HNRNPR, TTC3, EREG, CAB39, ANKRD17,
UBE2K, ARIH1, COG5, SEC23A, NPAS2, SENP5, AKAP9, DPM1, TBC1D8, BASP1, ATP6V0E1, ZFC3H1, LIFR, AKAP10, SETD2, DCAF10, VCL, ZC3H15, SRSF5, RPL18, GCC2, ARID4A, SUCO, PICALM, LRRFIP2,
MT2A, SERINC1, TNKS, TIAL1, TMF1, GPATCH8, ZNF638, SMURF2, ITCH, DHRS3, TMEM263, KDM3A, MED6, ZNF146, UBR4, NCOA7, AVL9, UBAP2L, ZC3H13, EIF3A, PPM1B, IPMK, PPIG, TFPI2, HNRNPUL2,
CRIM1, TMEM165, SF3B2, RPL11, MAPK8, USP53, RNF115, CD63, UPF2, RAB18, RPL38, ST13, LEMD3, TMEM39A, RARS2, MMP14, ATP5MK, ZNRF1, PPP6R3, CDC73, PIP5K1A, RNF169, YLPM1, NPC1, CTNNA1

Decreased expression (100):
- GAPDH (glyceraldehyde-3-phosphate dehydrogenase)
- FN1 (fibronectin 1)
- HSP90B1 (heat shock protein 90 beta family member 1)
- NDRG1 (N-myc downstream regulated 1)
- HSP90AA1 (heat shock protein 90 alpha family class A member 1)
- PTGS2 (prostaglandin-endoperoxide synthase 2)
- NRG1 (neuregulin 1)
- ASPH (aspartate beta-hydroxylase)
- PABPC1 (poly(A) binding protein cytoplasmic 1)
- FNDC3B (fibronectin type III domain containing 3B)
- PHLDA1 (pleckstrin homology like domain family A member 1)
- HMGA2 (high mobility group AT-hook 2)
- VIM (vimentin)
- ERO1A (endoplasmic reticulum oxidoreductase 1 alpha)
- HSP90AB1 (heat shock protein 90 alpha family class B member 1)
- GBE1 (1,4-alpha-glucan branching enzyme 1)
- MAP1B (microtubule associated protein 1B)
- CANX (calnexin)
- RBPJ (recombination signal binding protein for immunoglobulin kappa J region)
- P4HB (prolyl 4-hydroxylase subunit beta)
- PTK2 (protein tyrosine kinase 2)
- HILPDA (hypoxia inducible lipid droplet associated)
- GRB10 (growth factor receptor bound protein 10)
- NUCKS1 (nuclear casein kinase and cyclin dependent kinase substrate 1)
- PDE4D (phosphodiesterase 4D)
- KCNMA1 (potassium calcium-activated channel subfamily M alpha 1)
- ZC3HAV1 (zinc finger CCCH-type containing, antiviral 1)
- ZFP36L1 (ZFP36 like 1 zinc finger CCCH-type)
- KMT2E (lysine methyltransferase 2E (inactive))
- MRPS6 (mitochondrial ribosomal protein S6)
- RTN4 (reticulon 4)
- MAP4K4 (mitogen-activated protein kinase kinase kinase kinase 4)
- YWHAZ (tyrosine 3-monooxygenase/tryptophan 5-monooxygenase activation protein zeta)
- UBC (ubiquitin C)
- STC2 (stanniocalcin 2)
- TXNRD1 (thioredoxin reductase 1)
- HMGA1 (high mobility group AT-hook 1)
- FTL (ferritin light chain)
- SYT1 (synaptotagmin 1)
- SOD2 (superoxide dismutase 2)
- CD109 (CD109 molecule)
- S100A6 (S100 calcium binding protein A6)
- PKM (pyruvate kinase M1/2)
- PLIN2 (perilipin 2)
- POTEF (POTE ankyrin domain family member F)
- TANC2 (tetratricopeptide repeat, ankyrin repeat and coiled-coil containing 2)
- DST (dystonin)
- RPS6 (ribosomal protein S6)
- EZR (ezrin)
- MYOF (myoferlin)
- BNIP3L (BCL2 interacting protein 3 like)
- SPAG9 (sperm associated antigen 9)
- HSPA5 (heat shock protein family A (Hsp70) member 5)
- P4HA1 (prolyl 4-hydroxylase subunit alpha 1)
- EGR1 (early growth response 1)
- FOSB (FosB proto-oncogene, AP-1 transcription factor subunit)
- RNF213 (ring finger protein 213)
- LIMCH1 (LIM and calponin homology domains 1)
- SLC38A2 (solute carrier family 38 member 2)
- PTPN14 (protein tyrosine phosphatase non-receptor type 14)
- KDM5B (lysine demethylase 5B)
- SEPTIN7 (septin 7)
- TXNIP (thioredoxin interacting protein)
- TSC22D2 (TSC22 domain family member 2)
- FTH1 (ferritin heavy chain 1)
- SLC2A3 (solute carrier family 2 member 3)
- LMNA (lamin A/C)
- S100A10 (S100 calcium binding protein A10)
- IGFBP3 (insulin like growth factor binding protein 3)
- PCBP2 (poly(rC) binding protein 2)
- ACTG1 (actin gamma 1)
- IL6 (interleukin 6)
- CD55 (CD55 molecule (Cromer blood group))
- FAM13A (family with sequence similarity 13 member A)
- KCNQ5 (potassium voltage-gated channel subfamily Q member 5)
- FOSL1 (FOS like 1, AP-1 transcription factor subunit)
- PDIA3 (protein disulfide isomerase family A member 3)
- SLC2A1 (solute carrier family 2 member 1)
- TPM3 (tropomyosin 3)
- SYNE2 (spectrin repeat containing nuclear envelope protein 2)
- SPDYA (speedy/RINGO cell cycle regulator family member A)
- ACTN4 (actinin alpha 4)
- HSPD1 (heat shock protein family D (Hsp60) member 1)
- HNRNPA2B1 (heterogeneous nuclear ribonucleoprotein A2/B1)
- MARCKS (myristoylated alanine rich protein kinase C substrate)
- ACBD3 (acyl-CoA binding domain containing 3)
- UBE2E2 (ubiquitin conjugating enzyme E2 E2)
- TOP2A (DNA topoisomerase II alpha)
- IFI27 (interferon alpha inducible protein 27)
- ANXA2 (annexin A2)
- SLC5A3 (solute carrier family 5 member 3)
- PARD3 (par-3 family cell polarity regulator)
- PSD3 (pleckstrin and Sec7 domain containing 3)
- ARID4B (AT-rich interaction domain 4B)
- IL6ST (interleukin 6 cytokine family signal transducer)
- PFN1 (profilin 1)
- ADAM9 (ADAM metallopeptidase domain 9)
- ENO1 (enolase 1)
- PLOD2 (procollagen-lysine,2-oxoglutarate 5-dioxygenase 2)
- LOC102724023 (glutamine amidotransferase class 1 domain containing 3B)
